Gene list: Hobit Bone marrow Knockout GSE70813
Species: Mus musculus
Database: Enrichr library RNA-Seq Disease Gene and Drug Signatures from GEO
Study: GSE70813
Set type: genes differentially expressed between conditions of a GEO RNA-seq study
Resource: http://www.ncbi.nlm.nih.gov/geo/

Up-regulated or higher (496):
Dusp6, Tubb4b, Rps12, Tmem64, Atp5pd, Tomm20, Pgam1, Sri, Gpi1, Rpl24, Slc38a6, Smad3, Ifnar1, Clic1, Samd3, Cap1, Arhgef3, Arl6ip1, Rpl36a, Ociad1, Arhgdia, Rpl34, Sptssa, Rps15a, Ppib,
Atp5f1d, Rpl17, Igtp, Cd28, Treml2, Crip1, Rps3, Rps7-ps3, Rpl26, Ddx5, Grap, Hmgb1, Atp1a1, Pstpip1, Ccna2, Rps6, Tpi1, Hmgb2, Calr, H2-Q6, Ms4a6b, Prdm1, Rps10, Cct4, Rpl3,
Tcp1, Rbm3, S100a10, Hspa8, Trgc4, Rpl10, Lta4h, Rps16-ps2, Rps27a, Epsti1, Npm3, Rps6ka3, Lyst, Ass1, Ptpn6, Lamp1, Racgap1, Gramd2b, Rac2, Trgc3, Glrx3, Hp1bp3, Uqcrh, Serf2, Bcl2,
Sla, Eif5a, Rps13, Skap1, Rpl29, Agfg1, Cmtm6, Rpl9, Dock10, Inpp4b, Stmn1, Itk, Gimap4, Il21r, Rps9, Ltb, Rpl21, Pfdn5, St3gal6, GM20390, Cyba, Srp54b, Itm2a, Adgre5, Hsp90b1,
Atn1, Rps4x, Tmem176b, F2r, Rangap1, Odc1, Calm3, Gnas, Ap3s1, Ubxn11, Chd3, Smc4, Tab2, Eif3e, Tmpo, Tasp1, Oaz1, Rrm2, Tnfaip8, Nphs1, Lfng, Fau, Etv3, Sc5d, Eno1,
Rps5, Lsp1, Grk6, Anxa6, Arl4d, Rps19, Rpl37a, Npm1, Rpl19, Rps23-ps1, Rpsa, Kbtbd11, Il18r1, Ptp4a3, Gdpd3, Rps14, Uba52, Rps16, Eif4a1, Map4k4, Serpine2, Rasgrp1, Vim, Fryl, Gapdh,
Hnrnpd, Raly, Csk, Btf3, Gmfg, Hopx, Anp32b, Rpl15, Mcm3, H2az2, Anp32e, Eef1g, Itgb3, Iqgap2, Igf2r, Ptpn22, Klhl6, Rpl30, Cnn2, Bin2, Prkcz, Rpl37, Ppp1cc, Rps23, Myh9,
Ppia, Crot, Noct, Kcnn4, Tcf3, Rps17, GM9864, Nono, Thy1, Sesn3, Coro1a, Rps15, Atp5f1a, Serpina3g, H3f3a, Pkm, Ccnd3, Anp32a, Itm2b, Rps25, Arl2bp, Rps27, Rpl22, Gm10175, Rps2,
Eef1d, Nopchap1, Cd47, Anxa2, Rps27rt, Fuca1, Rps28, Cstf2t, Gm10182, Ldha, Arap2, Tuba1a, Rps11, Paip2b, Sytl1, Hnrnpa0, Hnrnpk, Dgkz, Cd52, Klf6, Tfrc, Lasp1, Gm10163, Tubb5, Pip5k1c,
Ly6c1, Kidins220, Rpl37rt, Atp10a, Add1, Ran, Itgal, Uty, Rpl15-ps3, Cd226, Emg1, Nop53, AB124611, Ptma, Eef1a1, Ifi27, Tpm3, Psmb9, Mxd4, Eef2, Tuba1b, Ccng1, Aebp2, Ube2d3, Ifngr1,
Anapc5, Atp1b3, Pecam1, H2az1, Dek, Gm15500, Plp2, Rad21, Rpl27, Atp5f1b, Rpl39, Gm10123, Cfl1, Cox7a2l, Gm4631, Rpl12, Nudc, Nap1l4, Rps18, Eif3h, Cish, Eif3f, Abhd8, Arpc1b, Rps20,
Ptprcap, Eif3m, B4galnt1, Rplp0, Oga, Fyn, Runx2, Cxcr3, Abtb3, Flna, Gm4332, Eeig1, Slc16a3, Lgals1, Serpinb6a, Rpl18a, Gm12671, Sorl1, Jpt1, Rpl14, Mif, Rpl28-ps1, Tpm4, Srsf6, Sema4a,
Izumo1r, Gm10359, Rpl6, Twf2, Tmsb4x, Rps21, Ywhaq, Lat, Arhgap15, Plac8, Mbp, Wnk1, Rcsd1, Ly6c2, Rora, Arsb, Rps6ka1, Cox4i1, Cdc25b, Cdk6, Hnrnpa3, Ms4a4b, Arhgdib, Rpl27a, Psmb8,
Vdac2, Srsf2, Hnrnpl, Ppp6r1, Pdlim1, Naca, Rpl35a, Myl6, Arpc5, Rpl35, Rpl41, Cd2, Dock2, Cd6, Rpl18, Stt3b, Nedd9, Gm9843, S1pr1, Ybx1, Tax1bp1, Tcn2, Tcf7, Ptprj, Lgals3,
Ubb, Rpl4, Txn1, Hnrnpa1, Reep5, Rhoa, Ralbp1, Limd2, Cct5, H2ax, mt-Nd1, Ckb, Gnai2, Ube2s, Stat4, H3f3b, Rps6-ps4, Sdhb, Bcap31, Gm10275, Eif1, Bax, Gm7536, Rps26, Lck,
Atp5po, Glipr2, Kdm5d, Gramd1b, Il1rl1, Rpl28, Rpl7, Pclaf, Fth1, Rpl5, Top2a, Rpl31, Cd84, Nans, Myo1g, Eif3k, Rps29, Pfkp, Nptn, Psap, Ptpn9, Igfbp4, Tmsb10, Trp53inp1, Nsa2,
Rplp1, Nlrc3, Tmem176a, Ddx3y, Eif2s3y, Parvg, Rps24, Uba52rt, Mical1, Ftl1, GM11518, Aldoa, Traf1, Rpl23a, Cd3d, Dse, Actn4, Rpl8, Rpl13a, H2-Q7, Itgb1, Cmtm7, Arl5a, Prelid1, Wdtc1,
Macf1, Actr3, mt-Nd5, Rasa1, Calm1, Srsf5, Socs2, Pgk1, Rps8, Nlrc5, Gdi2, Emb, Serbp1, Il18rap, Cdca3, Gnb2, Nudcd3, Ptpn18, Nkg7, Ubald2, Cotl1, Rb1, Fus, Gm15427, Gimap3,
Eef1b2, Srsf3, Calm2, Lmnb1, Arf6, Cd5, Fubp1, Hnrnpa2b1, Abcb1b, Nap1l1, Dusp2, Ptprc, Fos, Mki67, Pdk1, Pcna, Rps12-ps3, Rps7, Rpl32, Rack1, Cct2, Rps3a2, Rplp2, Tcf20, Fam107b,
Rbl2, Arf5, Zdhhc2, Rab37, Rnf157, Cyrib, Grk2, Rpl7a, Myl12a, Ewsr1, Actb, Rpl10a, Rpl10a-ps1, Nabp1, Rgs3, Rpl36, Crmp1, Rpl23, Rpl13, Hnrnpf, Man2a1

Down-regulated or lower (494):
Aak1, Abcb9, Abhd2, Ablim1, Abr, Acot11, Adam19, Adam8, Adar, Adcy7, Adipor2, Aff4, Ago2, Ahnak, Ahrr, Akna, Anapc1, Ankfy1, Ankrd17, Ankrd44, Anxa11, Ap2b1, Apobec3, Apobr, Arhgap30,
Arhgap45, Arhgef6, Arpc2, Arrb1, Asb2, Atl3, Atp2b4, Atp8b4, B2m, B4galnt4, B4galt1, B4galt5, Baz2a, BC005537, Brd4, Bst2, Btg2, Camk4, Canx, Capn2, Capns1, Cbx5, Ccdc88b, Ccl5, Ccnd2,
Ccny, Ccr1, Ccr2, Cd244a, Cd3e, Cd3g, Cd4, Cd53, Cd82, Cdc50a, Cdh1, Cep85, Chd4, Chd9, Chn2, Chst11, Chsy1, Cited2, Cldnd1, Clic4, Cln3, Cltc, Cmip, Cmpk2, Cnot1,
Cnot6l, Copa, Coro1b, Coro2a, Cpa3, Cpd, Cpt1a, Crebrf, Crtc3, Csf1, Cst3, Ctdsp2, Ctnnb1, Ctsa, Ctsd, Ctse, Cxcr6, Cyfip2, Cyp11a1, Cysltr1, Cytip, D030056L22Rik, Dazap2, Dcaf7, Ddb1,
Ddx21, Ddx24, Ddx3x, Ddx60, Dock8, Dtx3l, Dync1h1, Ecm1, Edem1, Efhd2, Egr1, Ehd1, Ehmt2, Eif2s3x, Eif3a, Eif3c, Eif4g2, Elf1, Elf4, Elk3, Eloa, Entpd1, Entpd4, Ep300, Epas1,
Erbin, Ero1a, Esyt1, Esyt2, Etnk1, Ets1, Exoc3, Fam120a, Fam78a, Fasn, Fcer1g, Fgl2, Fkbp5, Fmnl1, Fnbp1, Foxk1, Foxo3, Frmd4b, Furin, Fut8, Fxyd5, Galnt1, Gata3, Gbp6, Gbp9,
Gcnt2, Gem, Gimap8, Glg1, Glrx, Glul, Gm10288, Gm12918, Gm20716, Gm28661, Gm29216, Gm2a, Gvin2, Gm45062, Ifi206, Rps27a-ps3, Gvin4, Gpnmb, Gpr141, Gpr68, Gtf2i, Gvin1, Gzma, Gzmb, Gzmc,
H2-D1, H2-K1, H2-T23, Helz2, Hic1, Hif1a, Hip1, Hmgcr, Hmgcs1, Hmgn2, Hnrnpu, Hspa5, Ifi203, Ifi27l2a, Ifih1, Ifit1, Ifit3, Ifitm1, Ifitm2, Ifitm3, Ighm, Ikzf1, Il12rb1, Il12rb2, Il2rb,
Il2rg, Il7r, Iqgap1, Irf7, Irf9, Irgm1, Irgm2, Itch, Itga1, Itgb7, Itm2c, Itsn1, Ivns1abp, Jak1, Jak2, Kctd12, Kdm2a, Kdm5a, Kdm5c, Kdm6a, Khnyn, Kif21b, Klhl25, Klra5, Klra7,
Klra9, Klrc1, Klrd1, Klrk1, Kmt2e, Kpnb1, Lag3, Laptm5, Lars2, Lbr, Lcp1, Ldlr, Lgals3bp, Lgmn, Lif, Lpar6, Lrp10, Ly6e, Ly6a, Lztfl1, M6pr, Maf, Man2b1, Map3k2, Mapkapk2,
Mast3, Mbnl1, Mctp2, Med13, Mia2, Miga1, Mknk2, Mlec, Mlxip, Mmp9, Mndal, Mns1, Mob1a, Mrgpre, Msn, mt-Atp6, mt-Atp8, mt-Co1, mt-Co2, mt-Co3, mt-Cytb, mt-Nd3, mt-Nd4, Mvb12b, Myo1e,
Myo1f, Myo6, Nckap1l, Ncor1, Ncor2, Nedd4, Neurl3, Nfatc3, Nfil3, Notch2, Npc2, Nr3c1, Nsd1, Nucb1, Nup153, Nup210, Oas1a, Oas3, Ogdh, Os9, Osbpl3, P2rx7, Padi2, Pag1, Pak2,
Pank3, Parp14, Parp4, Parp9, Pbxip1, Pde3b, Peak1, Pgm2l1, Pi4k2a, Pi4ka, Pigt, Pik3ap1, Pik3cg, Pik3ip1, Pim1, Pim2, Pitpnc1, Plagl2, Pld3, Plec, Plekhb2, Pml, Pnrc2, Podnl1, Polr2a,
Ppp1r9b, Ppp2r3a, Ppp2r5a, Ppp6r3, Prex1, Prf1, Prkacb, Prkar1a, Prkch, Prkd3, Prpf8, Prrc2a, Prrc2b, Psd4, Psme4, Ptbp3, Ptk2b, Ptms, Purb, Ifi208, Pygb, Ifi209, Rab8b, Rad50, Ranbp2,
Rap1b, Rapgef6, Rassf5, Rbpj, Rcbtb2, Rfx7, Rigi, Rin3, Rnf144a, Rnf213, Rnh1, Rpn2, Rps3a1, Rsad2, Rtp4, Runx3, S100a4, S100a6, Samhd1, Satb1, Scd2, Sdf4, Sdha, Sec16a, Sec24c,
Selenot, Selplg, Sema4d, Serinc3, Sesn1, Setd5, Setx, Sf3a1, Sf3b3, Sfn, Sh3bgrl3, Shisa5, Slc25a24, Slc2a3, Slc37a3, Slc38a1, Slc43a2, Slc4a7, Slc6a6, Slfn1, Slfn2, Slfn8, Smap2, Snrnp200, Soat1,
Son, Sp1, Spcs2, Spcs3, Spn, Sqstm1, Srebf2, Srgap3, Srgn, Srrm2, Ssr1, St8sia4, Stard4, Stat1, Stat3, Stat5b, Stim1, Sting1, Stk17b, Stk4, Stxbp5, Suox, Supt6, Swap70, Sytl2,
Sytl3, Tapbp, Tbc1d9b, Trgc1, Trgc2, Tdrd3, Tent5a, Tgfbr1, Tgfbr2, Tgoln1, Tgtp2, Tiparp, Tjp1, Tlk1, Tln1, Tm9sf3, Tmbim6, Tmem123, Tmem131, Tmem154, Tmem164, Tmem229b, Tmem254,
Tnfrsf26, Tnfsf10, Tnks2, Tnpo1, Top2b, Tor1aip1, Tor4a, Tpm3-rs7, Tpt1-ps3, Trac, Trafd1, Tram1, Trf, Trim12c, Trim25, Trim30a, Trip12, Trp53i11, Trrap, Tspan32, Tulp4, Txnip, Ube4b, Ubr4, Ucp2,
Ugcg, Uggt1, Uhmk1, Usp25, Usp38, Usp9x, Vcp, Vcpip1, Wdfy1, Wdr1, Wdr26, Wipf1, Xpo6, Ywhaz, Zfp36, Zfp36l2, Zfp683, Zfp46, Znfx1, Zyx, Zzef1
